Organism: Homo sapiens
Source: Enrichr library LINCS L1000 Chem Pert
Set type: genes differentially expressed after treatment with a drug or compound
Resource: https://clue.io/

Up-regulated or higher (6):
- ARHGAP28 (Rho GTPase activating protein 28)
- BATF (basic leucine zipper ATF-like transcription factor)
- BNC2 (basonuclin zinc finger protein 2)
- CA12 (carbonic anhydrase 12)
- DSG2 (desmoglein 2)
- NOTCH1 (notch receptor 1)

Down-regulated or lower (4):
- CAPN1 (calpain 1)
- DDX19A (DEAD-box helicase 19A)
- DOCK6 (dedicator of cytokinesis 6)
- NAV2 (neuron navigator 2)

Set: CPC005 VCAP 24H-dilazep dihydrochloride-10.0
